Organism: Homo sapiens
Source: Enrichr library Diabetes Perturbations GEO 2022
Set type: genes differentially expressed in disease samples or models against controls
Resource: https://appyters.maayanlab.cloud/#/Gene_Expression_T2D_Signatures

Up-regulated or higher (198):
ACR, ACTL10, ADGRG3, ADRA1D, ALAS2, ANGPTL8, ANKRD30BL, ANO9, AQP9, ATP1A3, ATP4A, ATP6V1B1, ATRNL1, AZU1, B4GALNT4, BEST2, BMP8B, BRSK1, BRSK2, CCL21, CD1C, CD79A, CEACAM3, CEP295NL, CHCHD10,
CHRNB2, CLEC11A, CLEC2L, CLEC4F, CLIC6, CNFN, CNIH2, CNKSR2, COX4I2, CPA2, CPXM1, CRYM, CSF3R, CTRL, CXCR1, CXCR5, CXXC4, DAAM2, DMRT2, DSCAML1, ECEL1, EFNA1, EFNB3, EGFL7, EGR3,
EMILIN3, ETNPPL, FAM171A1, FAM181A, FBN3, FCGR3B, FCN3, FEZF2, FIGNL2, FLRT1, FOXF2, FXYD2, FXYD4, GABRD, GAL3ST3, GNAT1, GOLGA6C, GPR162, GPR17, GRIN2D, GSG1L, HBA1, HBA2, HBB, HBG2,
HBM, HCFC1R1, HES5, HOXB2, HOXC11, HOXC12, HS3ST4, HSD11B2, IGFN1, IRX3, ISLR2, KAZALD1, KCNC3, KEL, KIF25, KLK4, KREMEN2, KRT12, KRT31, LDLRAD2, LFNG, LHB, LMTK3, LOXHD1, LRRC73,
LTB, LY6H, MASP1, MTFP1, MUC5B, MYBPH, MYLK4, MYO7B, NDRG4, NEU4, NKD2, NKX2-3, NOVA2, NPTX2, NRARP, NRGN, NTN3, NTSR1, NUDT8, OLIG1, OLIG2, OPN3, OPN4, P2RX3, PAQR4,
PDE6G, PF4, PHOX2A, PIK3R6, PITPNM1, PKMYT1, PLA2G10, PLCH2, PLEKHN1, PLPPR3, POU3F2, POU3F3, PPBP, PRR9, PRRT1, PRSS57, PSORS1C1, REM1, REPS2, RHO, RPE65, RPRML, RTL1, RTP2, S100A8,
S100A9, S1PR4, SAMD10, SCT, SELL, SERPINA1, SERPINA5, SHANK3, SHISA8, SKOR2, SLC16A3, SLC22A31, SLC38A1, SLC38A5, SLCO2A1, SMIM2, SNCB, SP8, SPATC1, SPESP1, SRRM3, STUM, SYCP2L, TAS1R3, TBC1D3,
TCF15, TEX101, TFCP2L1, THSD7B, TMEM102, TMEM59L, TNFRSF4, TPSG1, TREH, TRIM67, TRPV6, TSLP, TSPAN5, TSPAN7, VSIG2, XKR6, YBX2, YPEL4, ZACN, ZBTB32, ZFHX3, ZFPM1, ZIC5

Down-regulated or lower (186):
ADGRG4, ADIPOQ, AKAP9, ALDH3A1, ANKRD1, ANKRD12, AREG, ARG2, ARHGAP36, ARID5B, B4GALNT3, BDKRB2, BIVM-ERCC5, BTC, C1QL3, C4B_2, CACNA1E, CAPN8, CCL13, CD28, CDH2, CDKL2, CDKN1A, CDKN2A, CDKN2B,
CFAP61, CIDEC, COL19A1, COL21A1, COL25A1, CORIN, CP, CRX, CUX2, CYP26B1, CYP2C9, DACT1, DNAH11, DNAH12, DNAH8, DNAJC5B, DNER, EBLN2, EDA2R, EFCAB3, EFCAB7, EFNA2, ELAVL2, EPB41L3, EPHA7,
ERBB3, ERV3-1, F13A1, FAM153A, FAM184B, FAM216B, FBXO15, FER1L6, FGFBP2, FLRT3, FST, GABRB2, GALNTL6, GCNT2, GDA, GDF15, GOLGA6L10, GPR141, GPR37, GRAMD1C, GRB7, GRIA2, GRIK2, GRM1, GSTM1,
GYG2, HCN1, HPGD, HSPE1-MOB4, HTN3, IL25, IMPG2, IQCF3, KCNH8, KCNJ16, KCNJ3, KCNQ2, KCNT2, KCTD16, KHDRBS2, KLF5, KRTAP19-3, LBP, LGI1, LIMS4, LMO3, LOXL4, LRP1B, LRTM1, MAB21L3,
MAL2, MED12L, MEI4, METTL21C, MTMR8, MUSK, MYH8, MYL12BP2, NEFM, NGEF, NHLH2, NME9, NNMT, NPC1L1, NPNT, NPTX1, NRCAM, NUP210L, NWD1, OSTN, OTUD1, PATE2, PCDH9, PCDHGA11, PCK1,
PDK4, PHACTR3, PHEX, PLAG1, PLCE1, PLCH1, PPEF1, PRG4, PRL, PRR32, PRSS37, PSD2, PSMA8, PTPRD, PTPRF, PXDNL, RASEF, RBP4, RGS7BP, RORB, RPA4, RPS10-NUDT3, RYR3, SAA1, SAA2,
SACK1B, SEMA3A, SEMA3E, SEZ6L, SFRP1, SKAP2, SLC16A6, SLC1A2, SLC22A12, SLC30A8, SLC38A4, SLC44A5, SLC47A2, SLIT2, SLPI, SMCO2, SNAP91, SORCS1, SOX3, SPATA18, SPOCK3, SPP1, SPTLC3, STYK1, SUMO4,
SYCP1, TDRD12, TLR6, TNNT2, TPPP3, UNC13C, VSX1, WFDC11, XPO4, ZBED6, ZNF711

Gene list: GSE157585 Young-vs-Old Hs Muscle
Study: GSE157585
